K562 PF-573228 10UM 24H
Homo sapiens, Enrichr library Sciplex Drug Perturbation Signatures 2025

Set type: genes differentially expressed after treatment with a drug or compound
Resource: https://jaspar.elixir.no/

Up-regulated or higher (500):
WDR11, SMYD4, RAD51B, TAF3, RALGAPB, H4C8, SMC5, AVL9, JAK1, ITGB1, IDE, RAB1A, HERC1, EZR, RYBP, NCOA1, RERE, H2AC6, PDS5B, SLC25A12, COG4, PIGB, ARL15, RPRD1A, TMEM161B,
ACBD6, CSDE1, FGD6, SKA2, PPM1B, ORC5, SMARCC1, ATP2C1, ZNF367, GPATCH8, ESRRA, PHACTR2, STIL, EXOC3L2, HGSNAT, PI4KA, MLLT10, UQCRC2, PTH2R, CLASP1, THOC1, PDSS2, EFL1, RABGAP1L, DHDDS,
DHCR24, FAM20B, RTN3, LIMS1, ABHD2, MYO1D, MYO9B, KDM4C, ATM, KDM6A, RPS6KA3, SPC25, PICALM, CAPZA2, ARID1A, KIAA1958, TGOLN2, UCHL5, AFF4, AFF1, EZH2, RBMX, RAP1GDS1, FANCL, NFATC3,
ANKRD17, KIF1B, HSPG2, SCFD2, DNAAF9, PTPN12, DIAPH3, BMP2K, CDK19, GSE1, LRBA, MPG, SDCCAG8, DNAH14, TMEM217, TFB1M, KIF13A, NECTIN2, WWOX, SPAG9, SERPINB9, FAF1, ZZZ3, TJP1, DNASE1,
RBM6, NUCB1, BABAM2, NCOA2, RPL12, OPHN1, ATP11B, H2BC4, CDC42BPA, CAMKMT, HSDL2, SLC6A8, NUP210, KLHL22, LPIN1, ADNP, ZNF846, ASAP1, SNAP29, MCAM, TANGO2, TSLIG1, DAPK1, IL17RA, SENP6,
MOB1B, RHD, YAF2, H2AZ2, POLK, STARD4, PHGDH, ATF6, SLC2A3, HMGCS1, ACSL3, STAU2, MARK3, SLC25A13, P4HA1, CLYBL, SS18L2, LETMD1, RMDN1, ATP6V1C1, ZNF586, ABHD18, SEMA3A, NSD3, ZBTB20,
MAP2K5, USP34, TENM1, PAFAH1B1, SSH2, PHIP, PSPC1, SPTAN1, TMEM131L, ST8SIA6, BHLHE40, NT5DC1, PHLPP1, ACTR3C, NMU, PRKACB, GNS, RPLP1, GDA, CCDC18, OS9, ANAPC16, ANO10, FER, HS2ST1,
ZMYND8, DNPEP, KIF2A, TMC6, MAP3K5, ZER1, NSMCE2, CLSPN, LONP2, TRAPPC9, ARID4B, COA1, SQSTM1, KLHDC10, RPAP2, NFAT5, DNAJC13, OCIAD1, LSM14A, PPIB, SUMF1, HECTD4, KIAA1328, CUL3, ZMYM4,
TP53BP1, SMG6, ATAD2, PHTF2, HAT1, NCAPG2, RPL18, C2CD3, MELK, MED15, UQCC1, PLD3, MASTL, PRIM2, PKIB, H2BC11, TRAK1, PXDN, IGF2R, ZNF273, GPC5, TANK, MAPK8, PKP4, HERC4,
NAP1L4, SESN1, TMEM135, DYM, HIRA, RAB7A, HYOU1, ATP6V0A2, IP6K1, SREBF1, TLK1, FUBP3, NIPSNAP1, EXOC6, ATP6V0E1, GDNF, SIPA1L1, CRPPA, GTF3C1, CREM, PPP1R9B, DLG1, ST3GAL2, GABRG3, CNOT10,
ANGPT1, ZNF721, ZNF124, VPS8, CREB3L2, ORC4, ACSS2, GOLGA1, LRRC8B, TMEM87A, APBB2, CCNY, TUSC3, H2BC8, LMTK2, VWDE, DNA2, FANCI, KLHL20, CCSER2, HDAC1, ARRDC3, DOP1A, TWSG1, SCN9A,
BCAP29, NSRP1, CHCHD3, RCSD1, PHF20, ZMIZ1, ANKIB1, OLA1, AGPAT4, KRT19, HIVEP3, GCC2, MAN1A1, ST3GAL3, DYNC2I1, FTL, DEK, ITGAV, ATG10, SCAF8, NCAM2, EYA3, MFGE8, APOE, NCOA6,
COX4I1, FAM13A, EHMT1, ATP13A3, MMAB, DENND4A, UBE2E1, PLEKHA8, MCCC1, SCD, ZDHHC21, INTS6L, STX18, MTBP, PIGL, ZDHHC7, POLA1, SDK2, KATNIP, KANSL1, CRK, ITCH, DDX46, CLASP2, FLNB,
RALGAPA2, LUC7L, FASTKD1, SLC25A42, DNAH8, INSIG1, NUP98, DESI2, TNKS, HIBADH, CUL5, XKR3, RRP36, MARCHF8, ZC3HAV1, USP32, ZNF644, SWI5, TBC1D5, LMBR1, NMNAT1, GPATCH11, MINK1, NLRP1, TMCO1,
NUP43, TSC22D4, PNKD, TRAM2, ETF1, NEK9, ZNF83, ADGRV1, ACYP2, HERC2, DNAJB14, TATDN3, TOP1, ARIH1, KMT2C, UBE2D2, TAF15, DTL, CHFR, DCAKD, ANKRD28, LIMK2, EPC1, INTS2, SNX13,
CPED1, VAPB, BRAF, ATP5F1C, MSMO1, SLC44A5, NCKAP1, RAB5A, ARV1, GAB2, SEPTIN6, SPIDR, XPO7, UBE3A, ACVR1, PARP4, PLIN4, ZKSCAN1, IARS2, SRSF11, ARMC8, TNFAIP8, ADGRB3, NRIP1, RABEP2,
ASH2L, GOLM2, EPB41, RORA, TRAPPC12, TCAIM, RHCE, SLC35E2B, ADARB1, ITFG1, RSRP1, NR2C2, REEP3, MAPK1, FAM184A, SRSF4, RB1, TUT4, EHBP1, MIPOL1, ISYNA1, WDR70, PCCA, TSG101, SCAP,
BCL2L1, FRYL, AKAP9, FHIT, GPHN, WT1, NLK, RBBP4, NIPBL, SASS6, CFAP20DC, GMPR, ZDHHC5, BCR, SIL1, MPZ, EVI5, PPP1R12B, ZHX3, ARL8B, MTR, PRKN, PIAS1, PHF14, UBXN4,
BSG, DGCR2, SLC2A13, UBR3, XRRA1, NIPSNAP2, UGGT2, RANBP9, SRPK2, FXYD5, ATP6V1H, CUL1, CBFA2T2, HLA-E, UBTF, RAP1B, LRIG1, FANCC, CENPP, ADAMTSL4, ESYT2, SCLT1, FBXL17, RHOBTB3, ASF1B,
GALNT12, ARHGAP15, ZNF655, MPHOSPH9, RAD51C, TMEM41B, TNRC6A, TAF12, ZBTB35, VPS13B, DPP8, AGAP1, USP45, SNRNP70, STIM1, PDCD6IP, PIBF1, MCU, MICU1, DNAJC9, DMXL1, SNX8, PHKB, CLEC16A, GOLGB1

Down-regulated or lower (499):
ABCA7, ABL1, ACSM3, ACTN4, ADAR, ADD2, ADD3, ADGRE2, AFG2A, AGO1, AHCTF1, AHCYL1, AHDC1, AKR1B10, ANK1, ANKRD11, ANKRD12, ANKRD13C, ANKRD27, ANTXR2, ANXA2, AP2B1, APBA2, ARHGAP21, ARHGAP6,
ARID1B, ARID2, ARID3A, ASPM, ATAD3A, ATL2, ATP2A2, ATP5F1B, ATRX, ATXN2, AUP1, BACH2, BAG6, BAZ1A, BAZ1B, BAZ2B, BCAS3, BCAT1, BCOR, BLTP3A, BMPR1A, BPTF, BRIP1, BRWD1, CAMSAP1,
CANX, CAPNS1, CAPZB, CARS1, CBFA2T3, CCDC47, CCDC57, CCDC88A, CCNI, CCT3, CCT6A, CCT8, CD44, CDCP1, CELF2, CENPE, CENPF, CEP295, CEP85L, CFAP161, CHD4, CHD7, CHD8, CHML, CLIC4,
CLIP1, CLOCK, CMIP, CMPK1, CMSS1, CNKSR3, COLGALT2, COMT, COPA, COPE, CORO2A, CPEB1, CPPED1, CRADD, CRKL, CSNK1A1, CSNK1G2, CSNK2A2, CTBP2, CTSC, CUL4A, CUX1, CWC22, CYFIP1, DAXX,
DDI2, DDX17, DDX56, DDX6, DENND1A, DGKD, DHX9, DIAPH1, DIDO1, DIP2B, DMD, DNAJC5, DNAJC7, DNMT1, DOCK9, DPP9, DSTYK, DYNC1H1, EEF1D, EEF2, EIF1, EIF2S3, EIF3A, EIF3I, EIF4G1,
EIF4G2, EIF5B, ELOF1, ELOVL5, ENO1, EP400, EPC2, EPRS1, ERCC8, ERI1, ESRRB, ESYT1, EVL, F2RL3, FAM117A, FAM171A1, FBXL13, FBXO17, FBXO46, FBXW7, FLNA, FLNC, FOSL1, FOXN2, FOXP1,
FXN, GABRE, GALNT5, GAN, GART, GBE1, GFPT1, GLUL, GMDS, GNAS, GNB1, GNPDA1, GOLGA2, GPATCH4, GRB10, GRID1, HBA1, HBG1, HBG2, HEATR1, HELZ, HIPK2, HM13, HNRNPR, HNRNPU,
HPCAL1, HSP90AA1, HSP90AB1, HSP90B1, HSPA5, HSPA9, HSPB1, HSPD1, IARS1, IGF2BP1, IGF2BP2, IGF2BP3, IKBIP, IMMP2L, INO80, INTS6, IPO7, IQGAP1, IRAK1, IRF2BPL, JARID2, KAZN, KDM2A, KDM4B, KDM5B,
KHDC4, KHSRP, KIF18B, KIF20B, KIF21A, KIF4A, KMT2A, KPNB1, KRT8, KSR1, KTN1, LARP1, LARP4B, LDLR, LIN52, LMBRD2, LMNA, LNPK, LONP1, LRIF1, LRP8, LRRFIP1, LYN, LYRM4, MACF1,
MACROD1, MAP1B, MAP4, MAP4K3, MARCHF7, MAU2, MBNL2, MCM7, MCPH1, MDN1, MEIOB, METAP1, METTL2B, MKI67, MLXIP, MOB3B, MPZL1, MRPL13, MRTO4, MSI2, MTDH, MTHFD1L, MTREX, MUSK, MYH10,
MYH9, MYO16, MYO18A, MYO18B, MZT2B, N4BP1, N4BP2L2, NAA25, NAV1, NCAPD2, NCLN, NDUFS5, NFATC2IP, NFE2L2, NFIA, NGLY1, NIBAN1, NLN, NOP58, NPC1, NPM1, NR2F2, NR3C1, NR6A1, NSD1,
NT5C2, NUDC, NUP160, NUSAP1, OGT, OSBPL9, OTUD7B, OXSR1, P4HB, PAICS, PAIP2, PAPOLA, PARD3B, PDCD10, PDE4DIP, PDE8A, PDIA3, PDIA4, PDIA6, PHC3, PHF19, PIK3C2A, PIP4K2A, PKM, PKN2,
PLCL1, PLEC, PLEKHB2, PMEPA1, POTEF, PPM1E, PPM1G, PPP3CC, PPP4R1, PRKCA, PRKCB, PRKDC, PRKX, PROC, PRP4K, PRPF38B, PRPF8, PRRC2C, PSMA1, PSMD2, PTBP1, PTEN, PTGES3, PTPN1, PTPRB,
PTPRC, PTPRJ, PTRH2, PUM1, PUS7, QKI, QRICH1, RAB10, RAB31, RABEP1, RANGAP1, RAPGEF1, RAPGEF2, RB1CC1, RBM14-RBM4, RICTOR, RNASE12, RNASE3, RNF214, RNF24, RNPS1, ROCK2, RPL13A, RPL19, RPL27A,
RPL29, RPL35A, RPRD2, RPS19, RPS2, RPSA, RREB1, RSBN1L, RTN4, RUNX1, S100PBP, SACK1A, SAPCD2, SBF2, SCAF11, SCFD1, SEC31A, SERBP1, SERGEF, SESN2, SETD5, SF3B1, SFT2D2, SGMS1, SH2B3,
SIK3, SIPA1L3, SLC20A1, SLC25A21, SLC30A6, SLC38A1, SLC38A2, SLC39A11, SLC3A2, SLC6A6, SLC7A11, SLTM, SMARCA2, SMARCA4, SMG1, SMYD3, SND1, SON, SPIRE1, SPOP, SPTA1, SRPK1, SRRM2, SRSF3, SSBP3,
SSR1, SSR4, SSRP1, SSX2IP, ST6GAL1, STAT5A, STAU1, STEAP1B, STMN1, STRN3, STT3A, STXBP5, SUGP2, SUPT3H, SUPT6H, TAC4, TAGLN2, TAOK3, TBC1D22B, TBL1X, TBL1XR1, TCF3, TCOF1, TCP1, TEX10,
TFRC, TGFBR1, THAP4, THOC2, TIAM2, TIMM44, TIMP1, TLK2, TLN1, TMEM120B, TMEM245, TNIK, TNRC18, TNRC6B, TOP2A, TPST2, TPX2, TRAP1, TRIM27, TTC28, TTC7B, TTI1, TUBB, TUBB6, TUBGCP5,
TUFM, TULP3, TULP4, TXNL4A, TXNRD1, TYW1, UBA52, UBE2L3, UBE2M, UBE2R2, UBE3C, UBL4A, UBN2, UBR4, UBR5, UCK2, UIMC1, UNC13D, USP15, USP24, USP42, USP48, UTP20, UVRAG, VASP,
VCL, VCP, VEPH1, VHL, VPS13A, VPS13D, WARS1, WASF2, WNK1, WNT5B, XPO5, XRCC5, XRCC6, YDJC, ZC3H7A, ZCCHC7, ZEB2, ZFAND3, ZFPM2, ZFYVE28, ZNF217, ZNF326, ZNF609, ZNF611
